Organism: Homo sapiens
Source: Harmonizome dataset LINCS L1000 CMAP Signatures of Differentially Expressed Genes for Small Molecules
Set type: small molecule perturbation
Association: gene-small molecule associations by differential expression of gene following small molecule perturbation
Measurement: gene expression by L1000 assay

Increased expression (88):
ANXA4 IGFBP3 NEFL CCDC92 CDKN1A GSN PNRC1 RRAGD SST DUSP1 CXCR4 HOPX CXCL13 AMIGO2 ATP2B1 ACTA2 TPSAB1 SMAD3 RNASET2 LGALS4 KDM6B TPSB2 RNF128 TAP1 RHOB
BTG2 TRIM22 H2BC21 ARL14 ZSCAN18 SPATA20 ATP1B1 IGKV1-5 AKR1B10 DUSP5 1060P11.3 CKB CPA3 GATA6 F2RL1 BANK1 JUNB IER5 ACKR3 H2AC6 SPINT1 PDGFA GPX2 ITGA3 SAT1
LAMB3 RELB S100P JAG1 IGHD MAP1B GULP1 GCNT3 TNFAIP8 FOSL1 CCL5 IFI27 KLHL24 FBXO2 SLC38A2 IDS TMEM59 GPR87 TSC22D3 EPHA2 INAVA FOSL2 TP53TG1 KDM6A BCL2L1
ERBB2 CHAC1 BEX4 NDRG1 COL6A2 PHLDA3 ARL4C SLC6A8 CD9 SESN1 YPEL5 IGHM GADD45A

Decreased expression (213):
MCM10, SKP2, UBE2C, MYB, CENPA, RACGAP1, SPDL1, RHOBTB3, CDC25A, KIF14, NPY1R, H4C3, HMMR, LMNB2, NDC80, CDC25B, PRC1, TPBG, NUP210, SDC2, IFITM2, ASPM, TDP1, SMC2, FOXM1,
RFC4, NR2F2, KIF18B, NOTCH2, SKA1, ZWINT, EFEMP1, TFF3, PRIM1, GTSE1, CDK1, RFC2, MAD2L1, CDC25C, PARP2, TRPS1, SLC19A2, NCAPH, MKI67, EBP, IGF1R, DLGAP5, CEP55, KIF15, EXO1,
H2AZ2, ZWILCH, LRIG1, NCAPG, RAD54L, NEMP1, POLA2, BUB1, GATA3, CFI, DCPH1, PLK4, SLC39A8, RRM1, FIRRM, MYBL2, SEPHS1, BIRC5, CKS2, ESR1, KIF18A, SCARB1, OIP5, RFC3, NCAPG2,
HMGB2, GINS2, CCNA2, FEN1, PLK1, CDCA8, SHMT1, DHFR, HNRNPD, SERPINA1, CKAP5, SRP72, RPS4Y1, GABPB1, PIMREG, RNASEH2A, CDKN3, MCAM, UBE2S, MIS18A, GGCT, GGH, RAD51AP1, VRK1, CHEK2,
DSCC1, CBX5, HJURP, NEK2, NEIL3, ANP32E, KIF2C, RRM2, WFDC2, AURKA, CDCA3, FANCI, H2AZ1, MCM5, TACSTD2, PTTG1, TROAP, RPIA, CENPU, NDC1, BLM, DUT, EIF4B, TBC1D9, CD320,
CENPM, LSM3, PKMYT1, TACC3, TPX2, PHGDH, CDK2, NUDT1, CDC45, CKS1B, CDC6, ATAD2, TMEM109, SHCBP1, SERPINA6, NUSAP1, LBR, SPAG5, NSD2, TTK, MCM4, CIT, BLMH, HPRT1, ITGB3BP,
LMNB1, NUP205, TIMM13, NUP85, RAD51C, KIF20A, BCLAF1, GINS1, THBS1, EZH2, TK1, KPNA2, RAD51, FBXO5, PAICS, SEPTIN11, SUV39H1, KIF23, LAPTM4B, BARD1, HADH, TMPO, MCM7, SPC25, USP1,
CDC20, TIMELESS, PBK, CA12, PCMT1, MCM2, ESPL1, TYMS, HNRNPA2B1, CCNB2, TUBB, ECT2, SMC4, ASF1B, PCLAF, PPIH, DEPDC1, POLA1, ELOVL6, LTF, TOP2A, ARL6IP1, CCNF, CENPF, STMN1,
KIF4A, TRIP13, DTL, CXCL12, GINS3, C3, KIFC1, DBF4, KIF11, CDT1, POLR3K, CENPN, SFRP1

Set: BRD-A35588707_-666_MCF7_24.0_h_10.0_um
